# SAR1B

Organism: Homo sapiens
Source: CM4AI KOLF21J CRISPRi Gene Perturbation Atlas, Harmonizome

Up-regulated genes (249):
A3GALT2, ABCG8, ACKR3, ACOT12, ADGRA2, AHNAK2, ANKRD30B, ANKRD40CL, APLNR, ARL14EPL, ASB4, ASIC3, ATAD5, BCAN, BCKDK, BDKRB2, BLCAP, BMP5, C10orf67, C11orf87, C11orf96, C19orf38, C19orf85, C1orf53, C1QTNF9,
CACNA1I, CANX, CATSPERH, CBLIF, CCDC158, CCNB3, CCT7, CD22, CD68, CD86, CFAP144, CGB2, CH25H, CHIT1, CHRM4, CLIC5, CORO6, CPN2, CRYBB2, CTAGE9, CTXND1, CYP2C19, CYS1, DCAF4L1, DCDC1,
DCST2, DEFB134, DNAAF1, DNAH8, DNAI1, DRC1, DSG3, DYDC1, EBLN1, EEIG1, EFCAB6, ERBIN, ERFE, EYA4, F5, FAM167A, FAM177B, FAM216B, FAM228A, FAM81B, FAM90A26, FARP2, FBXO39, FBXO40, FCAR,
FCER2, FCMR, FGF16, FPR1, FRMD6, FTCDNL1, GBA3, GBX1, GDF9, GJD4, GOLGA6L7, GOLGA8H, GPR155, GPR22, GPR85, GREM1, H2AC6, H2BC1, H3-5, H4C12, HAMP, HLF, HMGB3, HRG, HRH3,
HTR1B, IFT172, IGIP, IHO1, IL17F, IL5RA, IL6, INHBA, IRX1, ITGA11, ITGB3, ITLN2, KCNA6, KCNQ4, KCTD14, KLK4, KLRF1, KRTAP5-2, LAPTM5, LBHD1, LHX6, LIN54, LITAFD, LMO2, LOC122526780,
LOC124902694, LOC124903372, LRRC69, LRRC73, LRRK2, LRRN4, LY6L, LY86, LY96, LYPD5, MB, MEIKIN, METTL2B, MFAP5, MRPL40, MSC, MTMR3, MTTP, MYO7A, NDP, NGB, NHLRC4, NME9, NR4A2, NXPE3,
OMG, OR13G1, OR14A16, OR52P1, OTOA, PADI2, PARS2, PAX9, PBXIP1, PCDHA3, PCDHB13, PCDHB6, PCDHGA1, PCDHGA3, PDIA2, PDZRN4, PHGR1, PIGZ, PIK3C2G, PKD2L1, PNPLA6, POLD1, POU5F2, PRG2, PRSS57,
PSEN1, PSG3, PTGFR, PTRH2, RAPSN, RASA2, RBM11, RGR, RGS11, RHCG, RIBC1, RNF166, RPE, RPS6KA3, RRH, RTCA, RUFY4, RUNDC1, RUNX1T1, S100G, SCN3A, SCN8A, SKOR1, SLC13A5, SLC15A5,
SLC22A8, SLC2A2, SLC2A7, SLC35E2B, SLCO2B1, SNAPC1, SNTN, SPACA9, SPINK9, SPMIP8, SPN, STIMATE, SYTL4, TBX10, TF, TLK1, TMEM132A, TMEM132D, TMEM150C, TMEM61, TMIGD3, TMX1, TNNC2, TNR, TRARG1,
TRIM55, TRPM5, TTLL2, TUBA4B, TUSC2, TXLNB, UGT2B17, UTS2R, VAMP1, VGLL2, VWA5B2, WASF1, XKR4, ZC2HC1B, ZCCHC12, ZDHHC18, ZEB2, ZNF148, ZNF155, ZNF324B, ZNF580, ZNF596, ZNF98, ZNF99
